Organism: Homo sapiens
Source: DSigDB
Evidence: expression signature from Connectivity Map microarrays

Down in HL60 cells (6):
- ADAM9 (ADAM metallopeptidase domain 9)
- CSGALNACT2 (chondroitin sulfate N-acetylgalactosaminyltransferase 2)
- HSPE1-MOB4 (HSPE1-MOB4 readthrough)
- ITGAV (integrin subunit alpha V)
- MOB4 (MOB family member 4, phocein)
- TMEM135 (transmembrane protein 135)

Down in PC3 cells (9):
ADK, CYP51A1, DARS1, LINC00273, LRRD1, LYPLA1, MAD2L1, PGK1, PRKAR1A

Up in PC3 cells (1):
- ESR1 (estrogen receptor 1)

Compound: metolazone
